Organism: Homo sapiens
Source: Enrichr library LINCS L1000 Chem Pert
Set type: genes differentially expressed after treatment with a drug or compound
Resource: https://clue.io/

Up-regulated or higher (25):
- ALDH9A1 (aldehyde dehydrogenase 9 family member A1)
- TBC1D1 (TBC1 domain family member 1)
- ITSN1 (intersectin 1)
- KNG1 (kininogen 1)
- ZFAND5 (zinc finger AN1-type containing 5)
- ZKSCAN5 (zinc finger with KRAB and SCAN domains 5)
- PTPN13 (protein tyrosine phosphatase non-receptor type 13)
- PHKA1 (phosphorylase kinase regulatory subunit alpha 1)
- CYCS (cytochrome c, somatic)
- ECPAS (Ecm29 proteasome adaptor and scaffold)
- ALDOA (aldolase, fructose-bisphosphate A)
- HMOX1 (heme oxygenase 1)
- MAP1LC3C (microtubule associated protein 1 light chain 3 gamma)
- NRG1 (neuregulin 1)
- HAVCR1 (hepatitis A virus cellular receptor 1)
- KIAA0319L (KIAA0319 like)
- CHIC2 (cysteine rich hydrophobic domain 2)
- PAH (phenylalanine hydroxylase)
- ATP8B2 (ATPase phospholipid transporting 8B2)
- DTNA (dystrobrevin alpha)
- PPID (peptidylprolyl isomerase D)
- CLEC1B (C-type lectin domain family 1 member B)
- IL16 (interleukin 16)
- KCNA6 (potassium voltage-gated channel subfamily A member 6)
- ARHGEF10 (Rho guanine nucleotide exchange factor 10)

Down-regulated or lower (25):
- C6orf62 (chromosome 6 open reading frame 62)
- ZZEF1 (zinc finger ZZ-type and EF-hand domain containing 1)
- PAK4 (p21 (RAC1) activated kinase 4)
- CD33 (CD33 molecule)
- MTCL1 (microtubule crosslinking factor 1)
- BLOC1S1 (biogenesis of lysosomal organelles complex 1 subunit 1)
- H2AC11 (H2A clustered histone 11)
- GULP1 (GULP PTB domain containing engulfment adaptor 1)
- HTR3A (5-hydroxytryptamine receptor 3A)
- CPS1 (carbamoyl-phosphate synthase 1)
- GCG (glucagon)
- ZNF93 (zinc finger protein 93)
- DHRS7 (dehydrogenase/reductase 7)
- CENPM (centromere protein M)
- DNAJC4 (DnaJ heat shock protein family (Hsp40) member C4)
- ZSCAN12 (zinc finger and SCAN domain containing 12)
- CD7 (CD7 molecule)
- ABL1 (ABL proto-oncogene 1, non-receptor tyrosine kinase)
- ZRSR2 (zinc finger CCCH-type, RNA binding motif and serine/arginine rich 2)
- HESX1 (HESX homeobox 1)
- ZYX (zyxin)
- FN1 (fibronectin 1)
- CPS1-IT1 (CPS1 intronic transcript 1)
- ZSCAN16 (zinc finger and SCAN domain containing 16)
- GADD45B (growth arrest and DNA damage inducible beta)

Gene set: CPC013 ASC 24H-floxuridine-10.0
